# LJP009 HEPG2 24H-ALW-II-38-3-0.12

Organism: Homo sapiens
Source: Enrichr library LINCS L1000 Chem Pert
Set type: genes differentially expressed after treatment with a drug or compound
Resource: https://clue.io/

Up-regulated or higher (43):
AKAP12, AKR1B1, ALDH1A2, ANXA3, APOD, ARHGAP29, BTG3, CCN2, CCND2, COL4A5, CRELD2, DKK1, DUSP6, EGR1, ELK3, FOSL1, GLRX, ICAM2, IER3, ISOC1, ITGA6, LAMB1, LAPTM4B, LDHB, LMCD1,
MAMLD1, MARCKSL1, MXRA7, NT5E, PDLIM5, PHLDA1, PLAT, S100P, SPATS2L, SRPX, TGFBR3, TIMP1, TOMM34, TSPAN13, UPK1B, XAF1, ZBTB38, ZEB1

Down-regulated or lower (34):
ABCB6, ACTC1, AOC1, ASS1, CDH1, CEBPA, CITED2, CYB5A, DEPTOR, ENPP2, EPHX1, EXPH5, FAM13A, GATM, GSE1, HLA-DPB1, HLA-DQA1, HLA-DQB1, HMOX1, IGL, IPO13, MKNK1, NREP, OLFM1, P3H2,
PAPSS2, PPL, SERPINF1, SLC27A2, SORL1, TMEM176A, TMEM176B, TYRP1, WNT5A
